Gene set: CPC005 HT29 24H-hymecromone-10.0
Species: Homo sapiens
Database: Enrichr library LINCS L1000 Chem Pert
Set type: genes differentially expressed after treatment with a drug or compound
Resource: https://clue.io/

Up-regulated or higher (21):
ABAT ABCA1 ABCC6 ALG8 ANGPT2 BAG4 BIN3-IT1 BMP7 BNC2 BTBD7 CD320 CR2 DCUN1D4 ECPAS IFRD1 KIAA0319L MOG NPRL3 NRG1 RNPS1 SOS2

Down-regulated or lower (56):
AGXT AK2 AKAP1 AKR1C1 ALX3 APOC1 ARHGAP25 ARHGAP35 ARIH1 ATF5 ATP2B1 BEX4 BMP8A CD55 CD7 CDC14B CFLAR DGAT1 DKK3 DMWD DPF2 EN1 ENPP1 EPOR FAM234B
FAT1 GABBR2 IGFBP1 ITGA5 ITGA6 KIAA0509 LIN7A LOX MAP2K7 MAU2 MBNL1 MIS18A MYCBP2 NPBWR2 NPEPL1 PIN1P1 PKLR POU5F1P4 RARB RASA1 REEP4 RPA1 RREB1 SRCAP ST3GAL6
TALDO1 TANC2 TBC1D31 TMEM230 WNT7A WSB2
